CPC018 MCF7 24H-cgp 53353-10.0
Homo sapiens, Enrichr library LINCS L1000 Chem Pert

Set type: genes differentially expressed after treatment with a drug or compound
Resource: https://clue.io/

Up-regulated or higher (56):
YME1L1, PWP1, ADH5, AASS, UBR7, HBB, DICER1, CBLL1, PSG3, SNCA, MSX1, AP1S1, ZNRF4, CPOX, HUNK, CLU, CYP2W1, IL16, SEC23A, ZKSCAN5, EIF5A, WASHC3, CDHR1, C2CD5, NPAS2,
COL4A3, ITGA10, PREPL, DNAJB4, CFAP68, ADRA1A, HUS1, MLEC, GAPDH, RGS10, FN1, BHLHE40, PPP2R5B, DRD2, ARHGAP33, RRP8, ARHGEF7, LOX, ARHGAP32, PTPN22, ZRSR2, ASB4, XPNPEP2, MAGOHB, STK10,
TAF6, KIAA0894, PTK2B, ASRGL1, CDH3, PCBD1

Down-regulated or lower (20):
DNAJB5, CCND2, ABCC3, CHD7, BCAT1, ALDH9A1, ERBB3, ATP8B4, SIRT3, NR3C1, FMO2, CLCN7, KRT84, IL13RA1, ASGR2, C11orf71, TEX10, NOX4, ZC3H7B, CALU
